Gene list: Myotonic Dystrophy 1 Markers In Human Myoblasts GSE22498
Species: Homo sapiens
Database: Enrichr library HDSigDB Human 2021
Study: GSE22498
Set type: gene signatures collected for Huntington's disease research
Resource: https://www.hdinhd.org/

Genes (63):
IL1A, MAOA, TMEM71, MTAP, GRIA1, B3GALT2, DMD, KCNH1, ALPK3, SORBS2, RAPGEF5, PDE10A, COL11A1, SCARB1, SGCA, PGF, DAAM2, CYRIA, MPP7, GFRA1, MYOD1, LMO7, TIMP3, CHRNA1, CELF2,
MACF1, KIRREL3, CHST15, GALNT5, HEPH, ACTC1, NOVA1, RAVER2, ATP10A, MUSK, MARCKS, SLCO4A1, ENO2, FXYD6P3, CDH11, PLA2G4A, PLAT, CDH15, FXYD6, GALNT13, WDR35, INA, MAP3K21, PTH1R, C3,
PHYHD1, HOXC11, FGF11, TNFSF4, DSP, RGMB, TAF4B, SLC38A4, ASB5, DYSF, NES, SYNPO2, JRK
